Organism: Homo sapiens
Source: Enrichr library Sciplex Drug Perturbation Signatures 2025
Set type: genes differentially expressed after treatment with a drug or compound
Resource: https://jaspar.elixir.no/

Up-regulated or higher (499):
NR2F2 CAMKMT PHF8 HRNR CA12 ZNF83 ATAD2 GTF2I ISG15 SPIDR EIF4G1 HELLS XPO6 ZMYND8 DNMBP HOOK2 TTC3 ARMC9 RPS21 ACTN1 STAT1 GNPNAT1 PURB SPATS2 FANCI
TJP1 ICE2 KANSL1 ZNF280D UBE2Q2 KPNA4 ABLIM1 EIF3B DDI2 IPMK NUFIP1 RSF1 AMBRA1 NT5C PFDN4 SCUBE2 TMCC1 CYP1B1 SAP18 SYNPO2 DDX3X ZNFX1 RDH11 SEZ6L2 PLXDC2
RUNX1 ATP6V1A CCND1 ITGB4 TBC1D9 RBBP6 SAMD9 THSD4 REST CLDN4 SMYD4 ZFYVE16 TAOK3 AEBP2 XPO7 ITCH COX6C DCAF5 UBR4 FBXW8 TMTC2 RBPMS N4BP2L2 LRBA RPRD2
ZFR MED12 ERC2 POLA1 SASH1 CALM2 RALGPS2 SLC25A24 HUWE1 SREBF2 MAPK14 TSC2 MECP2 MCM7 TNPO3 SMC3 WWC1 EIF2AK2 KLHL8 ANKLE2 CNOT10 PPP2CB ARHGAP12 EEF2 NEDD9
STK24 NDE1 VDAC2 TP53 PSMD6 MEIS1 FXYD3 KSR2 NRCAM ADAR STARD13 VHL GNL3L WDFY3 RALGPS1 CDC42BPB SEC16A RAD51B ALDH3A2 IGF1R GALNT6 ZNF84 ABCA3 TRIM56 FAM107B
MKI67 CNOT4 RPL36 PPL UBA6 RESF1 CAMSAP2 PLEC TMEM165 KIF16B LMAN2 IFIH1 ANLN EML4 MAP3K7 ATXN7 RNF213 EIF4E XIAP MYO5C CACNA1D RBM47 YIPF4 SET PIGU
PRPF38B NR3C1 TFRC LGALS3 SEPTIN7 CERS2 JARID2 EFL1 NCAPG2 PSMD1 RPL7A ERBB4 DIP2B LMCD1 NCOR2 RNF43 COMMD1 DYNC1LI2 SEC62 TOB1 KDM4C ATP9A TRPC4AP APBB2 TALDO1
OAS3 VCP SEL1L RPS24 USP48 HECTD4 CMBL PANK3 OGA CDK6 ATP1B3 SACK1B CDV3 LRRFIP1 SMYD3 SRFBP1 ZNF518A MTSS1 TMEM150C TMEM120B SUPT3H SLC7A5 PRLR MGLL MRPL48
TUT7 ANTXR1 TCFL5 DHCR24 PPP1R12B USP34 BABAM2 RPS27 AKAP13 MGAT5 NSMCE2 EEF1A1 MARVELD3 PARP14 RPL29 PEX14 FHIT ERGIC2 CHD4 SNRPB2 HSPD1 IQGAP1 CDKAL1 ASXL2 CRKL
PTPN1 ITGA2 PARD6B CST3 NPM1 MRE11 LPP POTEF FUS MALRD1 TFF1 ABHD3 PTPRG ALCAM MTMR6 ID2 GUSB NHS RACK1 ADGRV1 ARMH3 GPHN ESRP1 ATP2B1 ZKSCAN1
ZNF124 IER3 KHDC4 BUD23 AUTS2 HNRNPU NUFIP2 CLIP1 NLN HELZ2 SERPINE1 PKIB WAPL AGPAT3 ZC2HC1A STT3B NAA25 SMARCD2 SYNCRIP ZFAND3 FOXA1 LARGE1 RPL23A LRP8 SSBP3
MEAF6 CDYL HSP90AA1 MARCHF6 RAPGEF5 ENO1 SKAP2 ATP5MC2 NINL CUX1 PTPN21 ABHD2 CAPZA1 EEIG1 PBX1 RNPS1 TLN2 SPATS2L TBC1D5 ARRDC3 RPS20 WWP1 DPYD STC2 IARS1
ZFHX3 CALM1 INPP4B HS6ST3 BOD1L1 REV3L FLNA MAVS PHACTR2 NUDC SLC39A11 CABLES1 MED13L TSR1 AKAP11 SETBP1 ATP11A FASN WIPF1 KLHL24 CPT1A CCT5 SEC61A1 SLC2A1 BAZ1B
TRPM7 RMND5B TULP4 CREBBP CDC5L EPCAM PUS7 DOCK8 ATP9B POLA2 TPK1 PRKRIP1 MPHOSPH9 CALR SP100 ESR1 PITPNC1 SLC12A2 NECAB1 CAMK1D STIL CDC42BPA TASP1 NDUFB7 KAT6B
RPL23 CCNA2 GLCCI1 ZNF33A UGCG PIEZO1 RSU1 PBRM1 TMEM131 CTNND2 ITPKC RPL32 SDC4 RAB11FIP1 ST8SIA4 SCAPER KPNA1 ADNP DDX24 WDR45B MLPH RPL13A API5 PI4KA SRSF11
GPATCH2 MUC16 NAV1 PTPRK NCOA4 OSBPL8 SLC35H1 ITSN2 MAST4 CAND1 MIPOL1 SH3BP5 ABHD17B DTNB PSMA5 SETX RICTOR SSR1 GDNF AAGAB FNBP1 ROBO1 TSEN2 GRB2 RPLP2
NUCB2 GALNT15 TMEM64 YEATS2 SETD2 GSE1 INPP5B PTP4A1 VWA8 HEATR1 PSMC3 SH3RF1 NOL11 KRIT1 GLI3 BCL2L1 SPTBN1 SQSTM1 SLC24A3 RXRA GATA3 CCDC7 RIGI LPCAT3 FAF1
NT5C3A MTDH SRGAP1 TFAP2A HACD2 PTPRF TSEN34 FOXN3 TRIM37 SMG6 ZBTB35 FGF12 PPP1R13B RERE CD47 APOD MARK3 PNPT1 NRP1 PRPF40A CDK12 BCAS3 RPS23 DENND1A ABHD11
ACSF3 MREG ST3GAL1 PREX1 NEMF NRIP1 FOSL2 L2HGDH INSR EVL YME1L1 ACTG1 RB1 FREM2 NCKAP5 DAND5 TMEM178B TXNIP LRP10 UBE2E2 NACC2 DDOST CSDE1 POLR2A CMYA5
COG5 RPL8 SLC23A1 PLCB4 HSPH1 SYT1 SYNJ2 IMMP2L RBFOX2 SLC29A2 SHANK2 RPS2 PPP1CB PRRC2C MAPK10 PSMD5 CXXC5 FUT8 LDOC1 KPNB1 TXNDC16 IRX3 TOP1 GREB1

Down-regulated or lower (499):
PRKDC, KLHL22, ENAH, EIF3H, GLRX3, ATRNL1, APPBP2, PACS2, PDSS2, UBE2G1, RMND1, PPM1G, CTSD, AVL9, NFAT5, LRIF1, CCDC57, SUPT20H, AKAP8L, FRMD5, ZNF512B, RSL1D1, HMCN1, SDC1, NLK,
THOC7, ATP1B1, INO80, EZH2, AGAP1, NHSL1, MAP3K14, TSPAN13, DNAJA3, UNC13B, GTF3C2, UBR5, UVRAG, AIFM1, TBC1D9B, GFRA1, OGDH, PLOD3, ZNF586, RNF130, MAGI3, DNASE1, ELOF1, PMEPA1, GDE1,
STRN3, CCT7, ABTB2, TOP2A, NR6A1, DDHD1, FAM168A, OST4, VPS13B, NUP58, RPS17, GNGT1, LUC7L, PTGES2, SEMA4B, CADPS2, FIGN, MAPRE1, EHBP1, GOSR1, PCMT1, GATAD2B, RTN3, CNBP, NCOA1,
ZSWIM5, RGS6, MAML3, PRKG1, LMNA, UBA2, OSBPL9, SPNS1, DPEP2, SIAH2, APRT, UBE2D3, PTTG1IP, MROH1, LSM4, TRIP12, DOCK4, RTN4RL1, NAP1L1, PKP4, GNB1, NAV2, ABCA5, TACC1, ENSA,
ATAD2B, C2CD3, RASSF8, HERC1, EPRS1, RNF38, CLSPN, SNX29, ERGIC3, HNRNPF, SPOPL, ARL15, SPTSSB, ATIC, DNMT1, KRT8, CKAP2, RYK, CPSF2, CDC27, MZT2B, RFWD3, TCF12, CSNK1A1, MAP3K20,
SLC30A9, SND1, TIAL1, TMED10, AGR2, PHYKPL, TMSB4X, MPZL1, DLG5, GAPDH, HPS3, EZR, ADAMTS19, SMIM44, MSI2, VPS28, SEMA3C, CLASP1, TFF3, RSRP1, KDM3B, ANKS1B, GCLC, MORC3, EXT1,
DSCAM, NPC1, THBS1, CCDC12, CAPZB, CANX, NCAPD2, AP1G2, TPST1, TM2D1, MEF2A, GULP1, BMPR2, NFX1, FOXRED2, LURAP1L, GTF2IRD1, ATP5F1E, H4C3, GNA12, HMGN1, ZSWIM6, GRHL2, GAS2L3, WWOX,
SFTPA2, SAMD8, RHPN2, RAP1A, OIP5, KLF3, GPC6, DAAM1, TRIM27, RPS29, MYO9B, SLC6A14, SORT1, RPS6KB1, HNRNPA1, WDR47, NUP210, PCED1B, PPP1R8, IDH2, BMP7, TSTD2, ZNF566, TAF15, FLOT2,
ANK3, USP54, PFKL, PPDPF, QKI, EMP2, ARSG, CRY1, BRCA1, PKM, BBX, NCOA6, CD81, TUG1, MAL2, DIP2C, CCSER1, TGFB2, IFT88, RHBDD2, ANKRD27, DCDC2, RBM4, TRA2B, NABP2,
OSGEP, SOS1, ZDHHC20, BTRC, DNM1, HDAC8, TSC22D2, UBA1, ARB2A, RPL6, GPR137B, CLIC4, NAA16, CCDC14, UGGT2, PPP3CA, EEF1D, ALKBH5, MBNL1, SRRM1, ARHGAP1, TIMP1, DYNC2I2, ZNF652, YWHAE,
SGMS1, FOXK2, B4GALT1, CRK, MYL12A, SH3BGRL, LDLRAD4, FAM13B, MACROD2, CYFIP1, PCNX2, LATS2, ATP6V0E1, PCDHB16, DNASE1L1, LONP2, RUFY2, FOXO3, BLTP3A, TANC2, KDM2A, BTBD7, PDCD6IP, KANSL1L, DNAJC2,
ANAPC5, RPL27A, RFX7, FBXL18, TM9SF3, RBM39, SON, IRS1, CAPNS1, TLN1, PHGDH, BICDL1, NCOA3, RHEB, TPR, SGPP1, RPSA, ARHGEF12, EEFSEC, DNM2, VAV2, TRAPPC13, DNAJC22, AK1, PAFAH1B1,
TET2, LOC112694756, SIPA1L1, PPP2R2D, BLTP2, BBLN, PPM1E, WDR62, DNAJC1, AHCYL2, APEX1, COL5A1, MLLT3, XRCC6, BUB1, CLTA, RPRD1A, YWHAQ, IQCK, SLC35E1, COX8A, UBAP2, DSTN, KRT19, PBX3,
PLAA, SERINC3, TPM3, LMBR1, PATJ, PPP2R5E, TLE1, LRP1B, HMCES, RAB2A, PSMC5, P4HB, VAV3, GPATCH8, PSMB2, THEM6, CNTRL, CMTM4, STARD10, ARHGAP35, TEX14, CSAD, FBXW7, CFDP1, SNRPB,
QPCTL, RPL19, PRKAG2, ANO6, ANKRD36C, NAALADL2, MYADM, PLOD2, COPE, BRIP1, CDC14A, MIDEAS, EIF4G3, DNA2, SLC38A2, TMEM164, CYBA, TBL1XR1, CC2D1A, PTBP2, CAPN1, TRAPPC9, LTBP3, GHITM, PPP2R2A,
NFIB, TLK2, VMP1, PDXK, SMURF1, YWHAZ, RCOR1, RDX, LONRF2, NDUFS6, MGRN1, KRT80, SETD3, TPM4, CLASP2, GFOD1, UBC, STX8, USP24, TTK, PPM1L, SLC35E2B, COQ10B, TCF7L2, PTGES3,
RAB10, NUCKS1, PAWR, MAP3K1, TOB2, KNL1, MBTD1, SKA2, UGDH, ATP5MJ, BCAR3, KDM5B, NR2C2, MRTFA, RHOBTB3, BBS9, BTBD9, TCF25, NECTIN2, LLGL2, TUBD1, ADIPOR2, MYO6, SCD, NRG3,
PTK2, TMEM245, KCTD20, EEIG2, E2F3, PTPN4, AFF4, ZNF638, GNAS, ABCC5, RPS3, ADGRG6, NBAS, ENOSF1, THRB, PALLD, TSC22D1, LDLR, HDGFL3, SEC14L1, TLE5, ARHGAP11B, UBQLN1, BCAS4, DNASE2,
WIPF2, STAU1, PPM1D, CPEB3, CNKSR3, KIF22, HIF1A, SLC19A2, BRMS1L, ADCY9, PPFIA1, EDF1, CNPY3, LATS1, GNG5, SOS2, UBAC1, PSMB7, PLCB1, STX5, TENT2, UBXN1, ATP6V0A2, PAPOLA, CD59,
ASH1L, SPPL2A, TUBB, SFXN5, R3HDM1, ANAPC16, TBC1D15, HAX1, WWTR1, HS2ST1, JUP, LRRC41, COL4A5, SRSF4, SLA2, LAPTM4B, KIF3B, UIMC1, STK38, PIK3CB, CCDC186, WDR89, PRKCE, HDLBP

Gene list: MCF7 XAV-939 100NM 24H
